Perturbed factor: GATA3 (DataSet_01_120)
Species: Homo sapiens
Database: KnockTF
Method: differential expression after knockdown or knockout of a transcription factor or cofactor; direction is not given

Most changed genes, in the source's order (500):
MX1, IFI27, IFITM1, ISG15, CRABP2, REG4, TFF3, GLDN, HLA-B, HCP5, ASCL1, IGFBP5, ALDH3A1, IFITM3, IFI44L, BST2, IFI35, CAV1, IFIT1, IFIT3, IFITM2, SAMD9, ITIH2, UBE2L6, IFIT2,
PNPLA7, SLIT1, PLAAT4, FST, PLSCR1, TAP1, ZNF462, CLDN1, CDC20, APOD, LIMCH1, SGCG, IFI6, CYP1B1, PARP9, TK1, ALCAM, XAF1, TGFBI, PARP12, NBL1, TFF1, SAT1, KIFC1, MX2,
IRF9, QSOX1, OAS1, SUSD2, IFI44, OAS3, STAT1, PCP4, HEY2, PREX1, RIGI, KLK11, PARP14, ANG, VSIG2, CYP1A1, SERPINA3, SHISA2, SLC5A6, MAOA, SLC12A2, CAPN9, GLA, CEACAM6, ELAPOR1,
CKS1B, GPX2, MAP6D1, ERP27, SULF1, PPP1R3C, CDCA5, PTPN13, SYCP2, IFIH1, SP110, RAP1GAP, CSRP1, PTTG1, ANXA9, PAPSS2, STC1, HLA-DRB1, PFKP, CHPF, HJURP, CCL5, WNK4, CDT1, HLA-H,
CCNA2, GABBR2, BCAS1, SALL4, TXNDC12, HLA-A, KRT17, S100A9, PHGDH, FMOD, KLHL24, STC2, CCNB2, TMEM139, ISG20, E2F2, FXYD4, CDKN3, ACTG2, CEACAM5, MESP1, AURKB, PSMB9, TAGLN2, FSTL5,
APOBEC3B, BAG3, CPE, TROAP, AKR1C3, CROT, ARHGDIB, RNASE4, HLA-F, PRIM1, ABCC4, SLC25A16, HS3ST5, UBE2T, CDCA8, CXADR, HSPB8, RALGPS1, PSME2, LGALS1, CCNF, GINS2, GBP2, ZNF91, EPAS1,
MT2A, NPNT, PRC1, SPDEF, MOCOS, CDCA3, UGDH, LAMP3, ASF1B, SLC31A2, GOLGB1, MGP, TRAM1, LGALS3BP, CENPM, TIMELESS, CMPK2, PRR11, PARP10, TRIM21, AURKA, RNASEH2A, PTGES, MELK, SACK1D,
KYNU, RPL29, AKR1B10, KIF2C, CACNA1H, PMEL, PTGER4, NECAB1, GRM4, CEMIP, NT5C2, HLA-DRB5, TUBB, TOP2A, AHI1, KRT8, CREB3L2, GATA3, TXNIP, LOC613037, AUTS2, CA5B, ATOSA, PTPRN2, POLA2,
CENPA, TP53INP1, HELZ2, KIF21A, SFN, CALML5, GNA14, FEN1, CDK2, H4C3, FAM149A, NOLC1, MEF2D, MYO5C, SEC16A, TAGLN, CTPS1, FLJ40504, SELENBP1, CA12, MCM2, UBE2C, PLA2G4F, GPER1, TRAK1,
PRKD1, ACTA2, LPCAT1, CTSA, COBLL1, TYMS, HLA-DRA, GCNT1, EEIG2, TPX2, MICB, F12, TMEM87A, GATA2, PIMREG, CCDC86, POLE2, FLVCR2, CHEK1, PNPLA2, RASD1, RABAC1, PRKAA1, MPZL2, PRODH,
GOLM1, CHST1, PDLIM1, ABLIM1, NRIP1, RAB22A, TMEM181, RSAD2, CST5, ADAMTS19, EIF2AK2, MACROH2A2, ZNF33B, CEP55, HSD17B6, ZBTB9, BUB1, PMP22, TIPARP, SLC22A5, HMGB2, LAMA5, CHAF1B, BAIAP2L1, CEP350,
PAM, CENPN, WARS1, LAMC1, TLE2, SLC15A3, DNAJC15, PODXL, SLC7A1, B2M, PLEKHH2, S100A11, VIPR1, KLF2, UGT1A6, STOM, MCM5, NUDT1, LHX2, NDRG1, UCK2, IRF7, LYAR, NMB, SOX21,
DLX1, ABCC3, SLC2A10, NUSAP1, ID1, ENO1, ITM2C, GINS3, ZNF486, PALLD, STON1, CPNE4, LIN7A, NUCB2, USP49, DPY19L1, ARFGEF3, RPA3, KCNS3, UBA7, UPK3B, GLUD1, SCNN1A, DCDC2, PLEKHA4,
LMOD3, SHROOM4, TACC3, ABHD12, BIRC5, GALNT12, IRF1, GLS, KIF12, RFC3, GLCE, BAK1, SQOR, MYO1D, PXDN, PDIA5, IFIT5, SACK1E, BYSL, TGFB3, RASL11B, HIPK2, CAPS, TMEM140, GOLGA3,
PHF5A, ID2, GBP1, HNRNPA3, S100P, PLEKHO1, NRBP2, CCDC149, ENTPD3, MXD4, CCNP, ATAD2, RRM2, ZNRD2, CCDC146, DHX58, KRT15, LRRFIP1, ACO1, SNRPA, ADGRV1, GEMIN4, TIPIN, PSMB10, RAB29,
TENT5C, MYC, RDH10, CCPG1, UGT2B17, SCO2, PDXK, LPP, SEC14L1, HPX, RPS7, KIFC2, TMEM178A, DHCR24, S100A6, PSMB8, NPC2, HSD17B7, LMNA, MREG, OIP5, RAD51AP1, GTSE1, MAFA, GP2,
ITGAV, ATL3, RGS2, CMTM8, MTHFD1, RFC4, ATRIP, VIPR2, TRIP13, OAF, TMEM62, SPC24, VPS36, TAF15, TAP2, PLLP, PRPF4, DUS2, SPSB1, CSAD, REEP1, NOCT, TNFSF10, DUSP2, CEBPD,
PLCG2, ESPL1, PPM1E, NUAK1, CALU, NCAPG, BATF, DHRS2, NPDC1, HSH2D, FANCG, PKMYT1, COL27A1, UNC93B1, CASTOR3P, PLPPR2, NR2C2AP, CAVIN1, PUM2, ANKRD12, FGFR3, ALPP, ADRA1D, ELOVL6, RGS17,
NABP1, PLA2G10, ALDOB, MAP1B, MON2, MCM7, ADA, BLZF1, KAZALD1, TAX1BP1, MT1A, GARRE1, RGS22, GFOD1, MCM10, ABHD3, SYT13, SOX2, ZCCHC14, CD63, IL27RA, RET, USP34, OPN3, PBX3,
SIX4, DOCK1, CAMSAP2, LSM2, CFB, MAP3K1, CDA, CMYA5, TWSG1, MID1IP1, FXYD3, RAI14, ZNF664, ATP6V1B1, ABTB1, WIPI1, UHRF1, CANT1, BARD1, IBTK, RANBP1, PEX11A, MLKL, MND1, BCYRN1
